CPC006 AGS 6H-(-)-gallocatechin gallate-88.8
Homo sapiens, Enrichr library LINCS L1000 Chem Pert

Set type: genes differentially expressed after treatment with a drug or compound
Resource: https://clue.io/

Up-regulated or higher (120):
SERPINA6, NPAS2, BABAM2, TBC1D31, KBTBD2, ADAM28, LSM14A, HDC, NUBP2, IGHM, IGF1R, CEP76, TAF6, ASPN, ADGRE5, KCTD14, RNF19A, LGR5, ALDH7A1, KIAA0894, EAF2, SRCAP, TANC2, PPP1R13L, FZR1,
RARB, RPS6KB1, ARID4B, ZBTB24, ALG12, TNFAIP8, AOX1, NR4A1, PGAM1, URI1, NBR1, KCND3, PPP2R5A, MEIS3P1, AP1S1, C2CD5, KDR, GYG2, COL19A1, FSHB, DLEC1, OR7A5, KRIT1, CD163, KCTD5,
ASMT, ODAD2, PIK3C3, WASHC3, GRHPR, ALOX5AP, FAM182B, GALNT10, PPP2R5D, ESYT1, XPNPEP2, FBXO9, MTMR7, ITPR1, POU4F2, TM9SF1, ETAA1, ATP9A, CPSF4, JPT2, CTSE, STEAP1B, CETN2, KCNJ12, RBPMS,
DSN1, DUSP11, ING1, RELB, ZNF862, PGGT1B, LAMA5, CD8B, REEP4, KCNS3, RBM48, KCNQ2, BTBD7, KERA, ASRGL1, ARFGAP1, ECEL1, MAP4K5, KNG1, CNOT6, CHAC1, TBC1D1, GRID2, DBP, MAP2K2,
AIF1, INF2, ARL3, MEST, PIN1P1, AASS, CCR9, NCR3, ST8SIA3, HAVCR1, LHCGR, ARPC2, CDK10, IGFBP1, LILRA5, NPEPL1, GUF1, MARS1, ATP2B3, ABCA4

Down-regulated or lower (57):
ABHD2, AKAP7, ANKRD12, ARHGAP25, ARPC4, ATF7IP, BCAN, BLK, BMP2K, BPESC1, BRF2, BTF3, BUB1, CACNA1I, CASP10, CD44, CD53, CD81, CENPM, CFAP298, CLN3, CMC2, CREM, CUL9, DBP,
DNPH1, DPY19L2P2, EFNB1, EP300, ETV6, EXOC5, GATD3, GFAP, GNAI2, GPATCH8, GREM2, GZMK, HLA-DRA, HLF, HROB, KIF2A, KNOP1, LAMB4, LCOR, MCOLN1, NPR2, NTRK2, PAGR1, PPP2R3C, RPN1,
RREB1, RUSF1, SMG7-AS1, TMT1A, TRPV6, UBE3C, UTP25
